Cinacalcet_MIA PaCa-2
Homo sapiens, Harmonizome dataset Tahoe Therapeutics Tahoe 100M Perturbation Atlas

Cinacalcet perturbation in MIA PaCa-2 cell line (Tahoe Therapeutics)

Set type: drug perturbation
Association: gene-drug perturbation associations by differential expression of gene following drug perturbation
Measurement: gene expression by RNA-seq

Increased expression (100):
VIM, GAPDH, GPRC5A, EEF2, TMSB4X, SCD, DLG1, CD44, NFAT5, EHBP1, CANX, TSC22D1, RASSF8, SLC38A2, MBNL2, EFNA5, PGK1, MYOF, MYC, LDHA, SRGAP1, PLK2, IL1RAPL1, EPHA4, APP,
ARHGAP5, AGAP1, GCNT2, ENO2, SLC4A7, DYNC1H1, PTPRF, RAI1, UBC, NCEH1, SEMA3A, TMEM123, UAP1, PCBP2, PLIN2, LRRC49, TXNIP, TNS3, KLF6, HOOK2, CALR, KCNMA1, FNIP1, IMMP2L, GBE1,
JUN, ARF6, ZDHHC14, TOP1, HDLBP, RAP2B, AFF4, ZKSCAN1, TTC3, EREG, ESYT2, DPYSL2, IQGAP1, ZFP36L1, GNPDA1, PATJ, CD109, SDK1, TANC2, EIF4H, DENND1A, RNF213, LOC112694756, MINDY2, LOXL2,
SZRD1, AHNAK, P4HA1, PIAS2, DOCK11, HDAC9, RBPJ, HS2ST1, PHLDA1, XPOT, WARS1, NDRG1, LMAN1, KDM4C, SEMA4B, ANXA2, YWHAE, BZW1, SOD2, RERE, IBTK, CSMD3, HSP90AB1, CDK19, TIMP2

Decreased expression (100):
- PTMA (prothymosin alpha)
- MT2A (metallothionein 2A)
- HSP90AA1 (heat shock protein 90 alpha family class A member 1)
- KTN1 (kinectin 1)
- RPS2 (ribosomal protein S2)
- RPS8 (ribosomal protein S8)
- NPM1 (nucleophosmin 1)
- HNRNPA2B1 (heterogeneous nuclear ribonucleoprotein A2/B1)
- RPS19 (ribosomal protein S19)
- TP63 (tumor protein p63)
- RPL23 (ribosomal protein L23)
- WSB1 (WD repeat and SOCS box containing 1)
- TM4SF1 (transmembrane 4 L six family member 1)
- CENPF (centromere protein F)
- STAT1 (signal transducer and activator of transcription 1)
- ZFAND3 (zinc finger AN1-type containing 3)
- RPS6 (ribosomal protein S6)
- KMT2E (lysine methyltransferase 2E (inactive))
- RPL26 (ribosomal protein L26)
- RPL36 (ribosomal protein L36)
- HSP90B1 (heat shock protein 90 beta family member 1)
- RBM39 (RNA binding motif protein 39)
- RPS12 (ribosomal protein S12)
- HNRNPU (heterogeneous nuclear ribonucleoprotein U)
- SLC20A1 (solute carrier family 20 member 1)
- YBX3 (Y-box binding protein 3)
- PRRC2C (proline rich coiled-coil 2C)
- EMP1 (epithelial membrane protein 1)
- PTPN12 (protein tyrosine phosphatase non-receptor type 12)
- RPL38 (ribosomal protein L38)
- SRPK2 (SRSF protein kinase 2)
- RPL17-C18orf32 (RPL17-C18orf32 readthrough)
- RPL37A (ribosomal protein L37a)
- EIF5B (eukaryotic translation initiation factor 5B)
- RPL19 (ribosomal protein L19)
- NAP1L1 (nucleosome assembly protein 1 like 1)
- RPL35A (ribosomal protein L35a)
- RPL12 (ribosomal protein L12)
- SPAG9 (sperm associated antigen 9)
- ANKRD12 (ankyrin repeat domain 12)
- TOP2A (DNA topoisomerase II alpha)
- TFPI (tissue factor pathway inhibitor)
- YBX1 (Y-box binding protein 1)
- SMC4 (structural maintenance of chromosomes 4)
- DHX9 (DExH-box helicase 9)
- NAMPT (nicotinamide phosphoribosyltransferase)
- CAPRIN2 (caprin family member 2)
- SEPTIN7 (septin 7)
- JMJD1C (jumonji domain containing 1C)
- DYRK1A (dual specificity tyrosine phosphorylation regulated kinase 1A)
- TPT1 (tumor protein, translationally-controlled 1)
- HMGB2 (high mobility group box 2)
- TNFRSF10D (TNF receptor superfamily member 10d)
- ZNF292 (zinc finger protein 292)
- AP2B1 (adaptor related protein complex 2 subunit beta 1)
- NOP58 (NOP58 ribonucleoprotein)
- NCOR1 (nuclear receptor corepressor 1)
- FTL (ferritin light chain)
- LUC7L3 (LUC7 like 3 pre-mRNA splicing factor)
- ASPM (assembly factor for spindle microtubules)
- SQSTM1 (sequestosome 1)
- RPL34 (ribosomal protein L34)
- CKAP5 (cytoskeleton associated protein 5)
- CALM2 (calmodulin 2)
- CFLAR (CASP8 and FADD like apoptosis regulator)
- UACA (uveal autoantigen with coiled-coil domains and ankyrin repeats)
- RPS3 (ribosomal protein S3)
- RPS13 (ribosomal protein S13)
- MBNL1 (muscleblind like splicing regulator 1)
- PKM (pyruvate kinase M1/2)
- BCAR3 (BCAR3 adaptor protein, NSP family member)
- PRDX1 (peroxiredoxin 1)
- RPL11 (ribosomal protein L11)
- FUS (FUS DNA/RNA binding protein)
- BRD2 (bromodomain containing 2)
- TAX1BP1 (Tax1 binding protein 1)
- FERMT1 (FERM domain containing kindlin 1)
- UBR5 (ubiquitin protein ligase E3 component n-recognin 5)
- MNAT1 (MNAT1 component of CDK activating kinase)
- ROCK2 (Rho associated coiled-coil containing protein kinase 2)
- RPL13A (ribosomal protein L13a)
- CSNK1A1 (casein kinase 1 alpha 1)
- RPL7 (ribosomal protein L7)
- ITGB1 (integrin subunit beta 1)
- TRA2B (transformer 2 beta homolog)
- RPS17 (ribosomal protein S17)
- CDC73 (cell division cycle 73)
- BIRC2 (baculoviral IAP repeat containing 2)
- USP34 (ubiquitin specific peptidase 34)
- CEP170 (centrosomal protein 170)
- PLAUR (plasminogen activator, urokinase receptor)
- PTP4A2 (protein tyrosine phosphatase 4A2)
- RPS18 (ribosomal protein S18)
- POM121C (POM121 transmembrane nucleoporin C)
- PUM2 (pumilio RNA binding family member 2)
- DNAJC5 (DnaJ heat shock protein family (Hsp40) member C5)
- SET (SET nuclear proto-oncogene)
- ERRFI1 (ERBB receptor feedback inhibitor 1)
- ARID4B (AT-rich interaction domain 4B)
- RPS10 (ribosomal protein S10)
